Centazolone
Homo sapiens, Enrichr library LINCS L1000 Chem Pert Consensus Sigs

Set type: genes differentially expressed after treatment with a drug or compound
Resource: https://maayanlab.cloud/sigcom-lincs/#/Download

Up-regulated or higher (247):
ABCC4 ABHD6 ACOT9 ADGRG2 ADGRG6 ADIRF AEBP1 AGL AKAP12 AKR1B10 ALDH1B1 ALDH2 ALOX5 AMIGO2 ANKRD10 AOPEP APBA2 ARNT2 ATP1B3 ATP6V1D AUTS2 BANP BGN BSG CAB39
CADM1 CADPS2 CALD1 CASP2 CAV1 CAV2 CCDC69 CCDC86 CCL18 CCL19 CD83 CDC34 CEACAM6 CHEK1 CHPT1 CKB CLEC2B COL11A1 COL15A1 COL1A2 COMP CRIM1 CSF2RB CSGALNACT1 CSRP1
CST6 CSTA CTSK CUX1 CXCL9 CYBA CYP26B1 DCT DDX3Y DHRS2 DMD DMXL2 DNA2 DNAJA1 DOCK4 DSE DYNLL1 ENAH EPB41L4B EREG EXOSC4 FABP1 FADD FAM13A FERMT1
FGFR3 FKBP4 FLG FN1 FUCA1 GLS GNA11 GNG11 GOLGA8A GPNMB GRK2 GRWD1 HAL HLA-DQB1 HOXC6 HSPA1A HSPA8 HSPH1 IGFBP4 IGHMBP2 IL13RA1 INSR IRF8 JAG1 JMJD6
KAZN KRT10 KRT13 KRT14 KRT17 KRT5 KRT6A KRT81 KYNU LAMB1 LGALS3 LIMCH1 LIMD2 LMOD1 LRPAP1 LTB LTBP1 LY6D LYZ MAF MAGEA12 MAGEA3 MAGEA6 MAL MAMLD1
MARCKS MARCKSL1 MCAM MECOM MELK MID1 MKKS MKNK2 MMP9 MOCOS MS4A1 MS4A3 MT1H MTCL1 MYBL2 MYCBP MYH11 MYO1D NAXD NBPF10 NDUFB6 NFATC3 NOP56 NR0B1 NUDCD3
NUSAP1 OLFM1 ORC1 OTUB1 PAEP PAFAH1B1 PAX5 PBX1 PCDH9 PCK1 PCNA PDE10A PEG3 PFN2 PGAM1 PKD2 PLEK2 PLEKHB2 PLEKHM1 PLOD2 PLS3 PLXNB2 PMEL PMP22 POU2AF1
PPP1R3C PRAME PRELP PRKAR2B PSCA PSMF1 PTK2 PTPN13 RAB13 RAB38 RARRES1 RASSF2 RBM47 RNASE3 RUBCNL RXYLT1 S100A2 S100A7 S100A8 S100A9 S100P SCML1 SELENOP SEMA3C SERPINF1
SH3BP4 SHTN1 SLC1A4 SLC23A2 SLC25A13 SLC25A14 SLC30A1 SLC6A8 SLC7A5 SMS SNCA SNX10 SOCS2 SPRR1B ST3GAL5 STAR STEAP1 STK39 TBC1D4 TBC1D9B TCL1A TCP1 TFPI2 TFRC TGFBI
TIMM13 TIMP3 TLN1 TMEM45A TNC TNFAIP2 TNS1 TNS3 TRIB3 TUBA3D TYR TYRP1 UCHL1 UGDH UPK1B VCAM1 VDAC1 WFDC1 WT1 YWHAE ZMIZ1 ZNF395

Down-regulated or lower (243):
ABHD4, ABLIM1, ACSF2, ADAMTS5, ADAT1, AGT, AGTR1, AHNAK2, AK4, AKR1C3, ALDOC, AMDHD2, ANPEP, ANXA6, APOD, ARMCX1, ATF3, ATRAID, BCAS2, BCL7C, BEX1, BMP4, CA11, CAP2, CCDC59,
CCKBR, CCL2, CCL5, CD34, CD36, CD44, CDC20, CDC50A, CEBPB, CFB, CFLAR, CH25H, CHRDL1, CHST2, CLIC3, CLIP3, COG7, CRABP2, CREB3L1, CRELD1, CRYAB, CST1, CTSE, CUTA, CXCL12,
CXCL14, CXCL2, CXCR4, CYBRD1, DDAH2, DEPP1, DEPTOR, DHCR24, DLK1, DOCK6, DUSP6, E2F2, EBP, ECI2, EGR1, EIF4EBP1, ELF5, ELOVL6, EPHB3, ERAP2, ERLIN2, ESR1, EXPH5, FABP4, FAR2,
FBN2, FDFT1, FGFR4, FKBP10, FKBP1B, FMO5, FOLR1, FZD2, GABRP, GDF3, GEM, GLIPR1, GPC3, GPRC5B, HAT1, HCFC1R1, HMGCR, HMGCS1, HNRNPH2, HOXB2, HSD11B1, ICAM2, ID1, IDH1, IDI1,
IFI6, IFIT1, IFRD2, IGSF1, IL32, INSIG1, ITGA4, ITGAL, ITM2A, ITPRID2, JUND, KDELR3, KLF11, KLRB1, LAMP3, LDLR, LGALS1, LIPT1, LMO2, LSS, LYPLA1, MAFF, MAGED1, MAGED2, MBOAT7,
MCTP1, MDK, MEOX2, MMP7, MOK, MPHOSPH8, MRC2, MSLN, MSMO1, MSN, NCK1, NDFIP1, NEDD9, NEFH, NEU1, NID1, NMI, NPIPB3, NPR3, NREP, NRIP3, NTS, OLFML2A, OXTR, P2RX4,
PCM1, PDGFRL, PDLIM3, PHLDA1, PIH1D1, PITPNC1, PLCB1, PLGRKT, PLXNA2, PNMA2, PPIC, PRKCH, PRKCQ, PRMT1, PRODH, PROM1, PRSS8, PSAP, PTGER4, PTX3, RAD23B, RASGRP1, RBKS, RCAN1, REL,
RFXANK, RGCC, RHOA, RHOC, RIPK2, RRAS, RTN2, RUNX1, S100A4, SCD, SCUBE2, SEC14L2, SERPINA1, SERPINI1, SEZ6L2, SFRP1, SFRP4, SFTPA2, SFTPC, SFTPD, SIX3, SLC25A1, SLC5A6, SLC7A11, SMC1A,
SMYD3, SPON1, SPP1, SPRED2, SQLE, SQOR, SRGN, SSBP2, STUB1, SYT17, TAL1, TARBP1, TFF1, TFPI, TGFBR3, TKT, TLE4, TLK2, TM4SF1, TNFRSF12A, TNFSF10, TNIK, TNNC1, TNNI1, TNNT1,
TP53BP2, TRAF3IP2, TRIP6, TTLL1, TUBA1A, TXNL1, UBE3B, UXS1, VEGFA, VEGFD, VWA5A, WDR7, WEE1, ZBTB35, ZFP36L2, ZIC1, ZNF91, ZW10
